GSE137187 OE-Klf6KO S961-Treated Mm Islet
Homo sapiens, Enrichr library Diabetes Perturbations GEO 2022

Study: GSE137187
Set type: genes differentially expressed in disease samples or models against controls
Resource: https://appyters.maayanlab.cloud/#/Gene_Expression_T2D_Signatures

Up-regulated or higher (165):
ABHD16B, ACOT12, ADAM32, ADGRV1, ADORA3, AICDA, AKAP14, AKR1D1, APOA5, ASB5, ASCL4, ATP6V0A4, ATP6V1C2, B3GAT1, BARHL1, BHMT2, BMPR1B, BRINP1, C2CD4D, C6, CAPN6, CATSPER4, CCDC178, CDH23, CDK15,
CFAP184, CHRNA4, CIMIP2A, CLEC12B, CLEC18A, CLRN3, CNNM1, COCH, COL13A1, COX6A2, CPLX3, CRACR2A, DCSTAMP, DLK1, EDN2, EGR3, FGF6, FGFBP3, FREM1, FRMPD4, GABRA1, GALNT2, GALR1, GATA3, GEMIN4,
GLYAT, GPR4, GRHL3, GRIN2A, GRM1, GRM5, HFM1, HPGDS, HRH3, HS3ST5, HTR1B, IL2, IL20RA, IRX3, ITGAD, KCNF1, KCNG3, KCNH5, KCNJ12, KLF12, KLKB1, KRT86, LENEP, LGALS12, LIPK,
LMX1A, LRRC4B, LRRC63, LRRC66, LRRC74B, LVRN, LY6G6C, LYPD5, MAB21L1, MAFA, MAGEB3, MB, MCOLN3, MMD2, MMP10, MOBP, MYO3A, NCMAP, NOX1, NOXRED1, NPTX2, NPY, NR1D1, NTNG1, NTRK3,
OTOF, OTP, OXGR1, P2RY6, PANX2, PAPOLB, PCDHA3, PCDHA5, PCDHA6, PCDHA7, PCDHA8, PCDHB1, PCDHB10, PCDHB11, PCDHB12, PCDHB13, PCDHB2, PCDHB7, PCDHB8, PGR, PKD1L1, PKD1L3, PMFBP1, POU4F1, PPP1R3G,
PRAP1, PRLR, PRODH2, RAG2, RFX4, RMI2, RNF148, RNF17, RXFP1, S100A9, SACK1D, SERINC4, SLC10A2, SLC14A2, SLC15A2, SLC17A8, SLC2A2, SLITRK1, SLITRK3, SLITRK4, SP8, SPO11, STYX, SUN3, SYCP3,
SYTL4, TCHH, TENM1, TIGD3, TRH, TRPC3, TTC28, UNC5D, VEPH1, VSTM2A, VWA2, WDR17, XPNPEP2, ZIC1, ZMAT4

Down-regulated or lower (177):
IFITM3, CELA3B, REG4, CDC25C, ACTA2, CLDN3, ATP8B4, ANXA1, KIFC1, TEAD2, ABO, TPX2, C1QTNF1, CELA2A, STMN1, LGALS1, CKAP2L, POSTN, LRG1, ITGA11, LOXL3, MAB21L3, GDPD5, TGM1, SFN,
CDK1, CPXM1, ETV4, TIMP1, NAT8, MMP7, TYRO3, PLIN4, KEL, GBGT1, ESCO2, ADIPOQ, AQP8, MYL9, HTR3B, FN1, HMMR, PACSIN3, HMGCS2, CLSPN, FBLIM1, COL3A1, LFNG, AUNIP, FCRLA,
UBD, APLNR, IGSF9, REG3G, NME9, SLC26A9, STBD1, ITIH4, TSPAN1, SMIM3, AQP1, FOXD3, VSIG4, PKHD1L1, IL27RA, NUPR1, SDC1, CENPA, GAST, RNASE6, BATF, GPX6, BUB1, B4GALNT1, HTR3A,
P2RY10, COL7A1, SCX, SLC5A7, KRT23, IGSF23, CDH11, COL6A2, LOX, GC, TDRD1, PRELP, REG3A, LGALS9, HABP2, CCK, KRT79, DHH, TRPV6, DUOX2, ATG9B, TGIF1, COL5A1, SMIM18, ADAMTS12,
PNLIPRP2, CHRNA5, MEIOB, SLC4A11, B3GNT5, KRTAP17-1, GJB2, HSPB1, OGN, RAD54B, APOA1, NEK2, HP, COL1A1, SERPINA7, SHISA4, INHBA, COL1A2, FMOD, SERPINF1, ITGB4, VILL, SELL, DMBT1, PRSS1,
CFD, NCCRP1, LY6D, MRAP, TMC5, PLK1, CCNB2, BIRC5, SYCN, HSD17B13, MKI67, GJB5, LAMA5, FAM171A2, SPINK1, LTB, CCNB1, LSP1, KIF2C, BDH2, HAS1, CIDEC, CD5L, S100G, SELP,
LIPC, SPP1, FERMT1, AQP9, LRRC69, TNC, C4B, RARRES2, MYO1H, SMAGP, HAS2, CLDN4, PRSS3, SKA1, ZYX, ADHFE1, TNIP3, ST6GALNAC2, JCHAIN, WNT7A, CDC20, SLC10A4, ERP27, AURKB, SLC24A4,
VIP, CRIP2
